Gene list: CRCGN008_HEPG2_24H:B22
Species: Homo sapiens
Database: Harmonizome dataset Carcinogenome Chemical Perturbation Carcinogenicity Signatures
Description: 2,4-dimethoxyaniline.hcl 5.05 um perturbation at 24 h in HEPG2 (Carcinogenome)
Set type: small molecule perturbation
Association: gene-small molecule perturbation associations by differential expression of gene following small molecule perturbation
Measurement: gene expression by L1000 assay

Increased expression (31):
- NR1H2 (nuclear receptor subfamily 1 group H member 2)
- HERC6 (HECT and RLD domain containing E3 ubiquitin protein ligase family member 6)
- CARMIL1 (capping protein regulator and myosin 1 linker 1)
- UBQLN2 (ubiquilin 2)
- HLA-DMA (major histocompatibility complex, class II, DM alpha)
- HOXA10 (homeobox A10)
- ABHD6 (abhydrolase domain containing 6, acylglycerol lipase)
- GPER1 (G protein-coupled estrogen receptor 1)
- RRS1 (regulator of ribosome synthesis 1)
- AMDHD2 (amidohydrolase domain containing 2)
- XPNPEP1 (X-prolyl aminopeptidase 1)
- KLHL9 (kelch like family member 9)
- CEMIP2 (cell migration inducing hyaluronidase 2)
- TIAM1 (TIAM Rac1 associated GEF 1)
- PMM2 (phosphomannomutase 2)
- IKBKE (inhibitor of nuclear factor kappa B kinase subunit epsilon)
- JADE2 (jade family PHD finger 2)
- CYCS (cytochrome c, somatic)
- EPHA3 (EPH receptor A3)
- SSBP2 (single stranded DNA binding protein 2)
- ECD (ecdysoneless cell cycle regulator)
- KLHDC2 (kelch domain containing 2)
- OAS2 (2'-5'-oligoadenylate synthetase 2)
- NFIL3 (nuclear factor, interleukin 3 regulated)
- NLGN4Y (neuroligin 4 Y-linked)
- TLR4 (toll like receptor 4)
- SLC27A3 (solute carrier family 27 member 3)
- MAPKAPK5 (MAPK activated protein kinase 5)
- SCRN1 (secernin 1)
- OSBPL10 (oxysterol binding protein like 10)
- ZNF804A (zinc finger protein 804A)

Decreased expression (20):
DHRS7, IARS2, ZNF586, HAT1, RFC2, LDHD, ZMIZ1, FASTKD5, MAPK13, SLC35F2, ICAM3, CCNB2, OXA1L, CRK, CASP7, EIF4EBP1, ATF5, ZNF134, RNF167, FBXL12
